Organism: Mus musculus
Source: Enrichr library HDSigDB Mouse 2021
Set type: gene signatures collected for Huntington's disease research
Resource: https://www.hdinhd.org/

Genes (270):
Spry4, Nptxr, Stac, Pvalb, Cyth3, Nr4a3, Atp2b2, Arhgap31, Aldoc, Trib1, Kcnip1, Sptbn2, Igfbp6, Tex261, Icmt, Cabp7, Nr4a1, Ksr2, Tlnrd1, Abcc8, Gnal, Chrdl1, Nab1, mt-Tq, Gfod1,
Lrp8, Slc6a17, Camkk2, Scn1b, Fos, Gprc5c, Pcsk6, Pkp3, Kif5c, Ank1, Armh4, Slc9a3, Shank2, Arhgef33, Lrrn2, Hpcal1, Auts2, Mprip, Itpka, Grid2, Fgf11, Eps8l2, Ptprm, Dgkh, Pcp2,
Pcsk1, Strn3, Doc2b, Rora, Dlg2, Gpr63, Itpr1, Dner, Kcnd3, Fam131a, Gng13, Banp, Rmdn3, Slc5a1, Reep2, Trabd2b, Nr4a2, Kcnab1, Pde5a, Abcc12, Sbk1, Kcnj9, Rgs8, Cerk, Far2,
Stap2, Ryr1, Cmya5, Muc3a, Fam107b, Shisa6, Ppp1r16b, Rreb1, Nptx1, Egr4, Dpp10, Kcnc3, Stk17b, Fndc5, Tmem151b, Fam220a, Nsg1, Cep72, Plpp6, Ptprr, Syndig1, Pde9a, Gria3, Grm4, Pcdh20,
Opn3, Prkcg, Cttnbp2, Corin, Clmn, Tspan11, Cap2, Atp2a2, Ppp1r17, Plcb3, Irf2bpl, Npas4, Prkg1, Ppp4r4, Psd2, Etv5, Rasgrp1, Arhgap5, Ywhah, Lhpp, Ano3, Slc25a29, Fam53b, Dgkz, Clstn2,
Rnf19b, Ipo5, Kcng4, Large1, Th, Elmo1, Pitpnm3, Insyn1, Xbp1, Bcar1, Nomo1, Elmod1, Calb1, Erp29, Ece1, Pcdhac2, Dusp1, Csdc2, Trim9, Nptn, Tnc, Trim37, Zdhhc14, Egfl8, Cabp2,
Fam78b, Htr1b, Syt7, Cacng2, Grid2ip, Lhx5, Gad1, Snap25, Skor2, Bdnf, Dap, Mlph, Gcnt1, Dagla, Inpp4a, Lpgat1, Ldlrap1, Dusp4, Atp2a3, Gskip, Dlgap4, Ccdc63, Tmem200b, Cacna1g, Slc20a1,
Ccdc92, Shank1, Cacna2d2, Tm6sf1, Il20rb, Plekhd1, Kcnip4, Mdfi, Xk, Homer3, Anks1b, Slc16a11, Sost, Pcp4, Cep76, Fosl2, Pogk, Col5a1, Inpp5a, Npr1, Rgs7bp, Dusp5, Prmt8, Gnao1, Plxdc1,
Myo10, mt-Tm, Wiz, Fbxl22, Mfhas1, Eomes, Grik1, Fbln7, Trpc3, Arhgap20, Rhobtb2, Unc13c, Wsb2, Crhr1, Rdh11, Garnl3, Baiap2, B3gnt5, Mtss1, Rph3a, Col18a1, Ankrd34a, Foxp4, Nwd2, Strip2,
Kcnma1, Slc1a6, Cpne9, Arl5a, Pitpnm1, Lhx1, Gabbr2, Ubash3b, Fam222a, Sema7a, Snrk, Nab2, Calm2, Cck, Per2, Hdac5, mt-Nd4l, Adam23, Clec2l, Kctd12, Fgf7, Gprc5b, Id2, Cep126, Fam174b,
Lgr6, Nlgn2, Plk5, Gabbr1, Gal3st3, Faap100, Pptc7, Creg1, Tuba8, Erg28, Slc41a3, Fam117a, Spag5, Aqp6, Bean1, Arhgap26, Atl2, Ankrd33b, Ttll5, Ak4

Gene set: Genes Down-Regulated In Cerebellum Of 29 Week Old fxSCA7 92Q Mice Vs WT GSE139090
Study: GSE139090
